# AZD2858_KATO III

Organism: Homo sapiens
Source: Harmonizome dataset Tahoe Therapeutics Tahoe 100M Perturbation Atlas
Set type: drug perturbation
Association: gene-drug perturbation associations by differential expression of gene following drug perturbation
Measurement: gene expression by RNA-seq

AZD2858 perturbation in KATO III cell line (Tahoe Therapeutics)

Increased expression (100):
FGFR2, HSP90AB1, PLEC, LMO7, MAML2, B2M, HSP90AA1, ITGA6, SPTBN1, EZR, ENO1, PPP1R15A, HNRNPA2B1, LCN2, CEACAM5, GMDS, MYOF, KRT18, ASPH, RPL23, IFI6, EEPD1, CEMIP, ANXA2, LDHA,
LOC112694756, LAMA4, FAT1, MYO1E, TJP1, IFI27, SQSTM1, RPS25, AGAP1, RPS12, SEPTIN9, MYH9, EMP1, ERRFI1, PTPRK, INTS6, PKM, DNAJA1, MBNL2, APLP2, NEDD4L, FNDC3B, RPS17, RRM2, RPL37A,
PGK1, TPI1, SMAD3, EFNA5, ATP1B1, CUX1, TPM3, PDIA3, HYOU1, ANXA1, CDK6, SYNE2, SLC2A1, RPL35A, HNRNPU, MACC1, GDA, HSPA5, KLHL29, RNF213, FLNB, NCEH1, GULP1, ZSWIM6, CATSPERB,
EIF4G1, HLA-A, PDLIM5, TPM4, LRRFIP1, SIK3, HSPD1, EHBP1, MCL1, RPS3, HNRNPA1, DSPP, MYH14, CTBP2, RPL3, MCU, EIF2AK2, POTEF, HDAC9, GCLC, UBASH3B, MYO5B, AHNAK, EDN1, EEF2

Decreased expression (100):
- GAPDH (glyceraldehyde-3-phosphate dehydrogenase)
- HSP90B1 (heat shock protein 90 beta family member 1)
- HSD17B12 (hydroxysteroid 17-beta dehydrogenase 12)
- GARS1 (glycyl-tRNA synthetase 1)
- H1-0 (H1.0 linker histone)
- ARL6IP1 (ARL6 interacting reticulophagy regulator 1)
- ASNS (asparagine synthetase (glutamine-hydrolyzing))
- INSIG1 (insulin induced gene 1)
- SCD (stearoyl-CoA desaturase)
- RBM39 (RNA binding motif protein 39)
- KDM3A (lysine demethylase 3A)
- ANLN (anillin, actin binding protein)
- CD2AP (CD2 associated protein)
- SOS1 (SOS Ras/Rac guanine nucleotide exchange factor 1)
- ZNF292 (zinc finger protein 292)
- CLTC (clathrin heavy chain)
- TAX1BP1 (Tax1 binding protein 1)
- AGR2 (anterior gradient 2, protein disulphide isomerase family member)
- SLC7A11 (solute carrier family 7 member 11)
- DSCAM (DS cell adhesion molecule)
- AKAP9 (A-kinase anchoring protein 9)
- FDFT1 (farnesyl-diphosphate farnesyltransferase 1)
- RAB1A (RAB1A, member RAS oncogene family)
- TMSB10 (thymosin beta 10)
- TAF1D (TATA-box binding protein associated factor, RNA polymerase I subunit D)
- CTNNB1 (catenin beta 1)
- ARHGEF12 (Rho guanine nucleotide exchange factor 12)
- PARP4 (poly(ADP-ribose) polymerase family member 4)
- RB1CC1 (RB1 inducible coiled-coil 1)
- BIRC6 (baculoviral IAP repeat containing 6)
- DLG1 (discs large MAGUK scaffold protein 1)
- NF1 (neurofibromin 1)
- AVL9 (AVL9 cell migration associated)
- PDIA4 (protein disulfide isomerase family A member 4)
- EPCAM (epithelial cell adhesion molecule)
- RRBP1 (ribosome binding protein 1)
- PHIP (PHIP subunit of CUL4-Ring ligase complex)
- ZFAND3 (zinc finger AN1-type containing 3)
- TNKS (tankyrase)
- ACSS2 (acyl-CoA synthetase short chain family member 2)
- COG5 (component of oligomeric golgi complex 5)
- ACSL3 (acyl-CoA synthetase long chain family member 3)
- ZC3H12B (zinc finger CCCH-type containing 12B)
- ACSL1 (acyl-CoA synthetase long chain family member 1)
- MUC17 (mucin 17, cell surface associated)
- RALGAPA2 (Ral GTPase activating protein catalytic subunit alpha 2)
- KMT2A (lysine methyltransferase 2A)
- ELF3 (E74 like ETS transcription factor 3)
- AP3B1 (adaptor related protein complex 3 subunit beta 1)
- PRSS3 (serine protease 3)
- NCOR1 (nuclear receptor corepressor 1)
- AP2B1 (adaptor related protein complex 2 subunit beta 1)
- MINDY2 (MINDY lysine 48 deubiquitinase 2)
- EIF1 (eukaryotic translation initiation factor 1)
- ALDOC (aldolase, fructose-bisphosphate C)
- WASF2 (WASP family member 2)
- PNRC1 (proline rich nuclear receptor coactivator 1)
- ITFG1 (integrin alpha FG-GAP repeat containing 1)
- PIAS1 (protein inhibitor of activated STAT 1)
- RNF43 (ring finger protein 43)
- ACTG1 (actin gamma 1)
- DIAPH3 (diaphanous related formin 3)
- PAN3 (poly(A) specific ribonuclease subunit PAN3)
- TNFRSF10B (TNF receptor superfamily member 10b)
- DSG2 (desmoglein 2)
- ASH1L (ASH1 like histone lysine methyltransferase)
- UBE4A (ubiquitination factor E4A)
- ZCCHC7 (zinc finger CCHC-type containing 7)
- CBL (Cbl proto-oncogene)
- P4HA1 (prolyl 4-hydroxylase subunit alpha 1)
- TMEM45B (transmembrane protein 45B)
- SLC25A36 (solute carrier family 25 member 36)
- CDK19 (cyclin dependent kinase 19)
- ACBD3 (acyl-CoA binding domain containing 3)
- RLF (RLF zinc finger)
- GOLGA4 (golgin A4)
- SEL1L (SEL1L adaptor subunit of SYVN1 ubiquitin ligase)
- TRPC4AP (transient receptor potential cation channel subfamily C member 4 associated protein)
- RPL8 (ribosomal protein L8)
- PREPL (prolyl endopeptidase like)
- S100A10 (S100 calcium binding protein A10)
- XRN1 (5'-3' exoribonuclease 1)
- ANKHD1 (ankyrin repeat and KH domain containing 1)
- SMC5 (structural maintenance of chromosomes 5)
- ESRP1 (epithelial splicing regulatory protein 1)
- UMAD1 (UBAP1-MVB12-associated (UMA) domain containing 1)
- SARAF (store-operated calcium entry associated regulatory factor)
- LRRTM4 (leucine rich repeat transmembrane neuronal 4)
- DENND4C (DENN domain containing 4C)
- MSMO1 (methylsterol monooxygenase 1)
- ATP11B (ATPase phospholipid transporting 11B (putative))
- PPIB (peptidylprolyl isomerase B)
- NSRP1 (nuclear speckle splicing regulatory protein 1)
- PIK3C2A (phosphatidylinositol-4-phosphate 3-kinase catalytic subunit type 2 alpha)
- GSK3B (glycogen synthase kinase 3 beta)
- RSF1 (remodeling and spacing factor 1)
- ZMYM2 (zinc finger MYM-type containing 2)
- TMPRSS4 (transmembrane serine protease 4)
- NCOA6 (nuclear receptor coactivator 6)
- RPS2 (ribosomal protein S2)
